LJP006 MCF7 3H-KIN001-043-10
Homo sapiens, Enrichr library LINCS L1000 Chem Pert

Set type: genes differentially expressed after treatment with a drug or compound
Resource: https://clue.io/

Up-regulated or higher (45):
- DSP (desmoplakin)
- ADAMTS1 (ADAM metallopeptidase with thrombospondin type 1 motif 1)
- CA2 (carbonic anhydrase 2)
- POSTN (periostin)
- EGR1 (early growth response 1)
- TIPARP (TCDD inducible poly(ADP-ribose) polymerase)
- DPP4 (dipeptidyl peptidase 4)
- LYZ (lysozyme)
- EGR3 (early growth response 3)
- EDNRB (endothelin receptor type B)
- TSKU (tsukushi, small leucine rich proteoglycan)
- SDC2 (syndecan 2)
- KRT14 (keratin 14)
- ANXA5 (annexin A5)
- CYP1B1 (cytochrome P450 family 1 subfamily B member 1)
- RGCC (regulator of cell cycle)
- FRZB (frizzled related protein)
- ETS1 (ETS proto-oncogene 1, transcription factor)
- PRAME (PRAME nuclear receptor transcriptional regulator)
- MYOF (myoferlin)
- SFRP1 (secreted frizzled related protein 1)
- CHMP6 (charged multivesicular body protein 6)
- NID1 (nidogen 1)
- PFKP (phosphofructokinase, platelet)
- PPARG (peroxisome proliferator activated receptor gamma)
- DEFB1 (defensin beta 1)
- CDH1 (cadherin 1)
- AREG (amphiregulin)
- MT1F (metallothionein 1F)
- EGFR (epidermal growth factor receptor)
- MT1E (metallothionein 1E)
- KRT17 (keratin 17)
- DAXX (death domain associated protein)
- BHLHE40 (basic helix-loop-helix family member e40)
- LPXN (leupaxin)
- HMG20B (high mobility group 20B)
- MDFIC (MyoD family inhibitor domain containing)
- TNC (tenascin C)
- RAP1GAP (RAP1 GTPase activating protein)
- GUCY1A1 (guanylate cyclase 1 soluble subunit alpha 1)
- ME1 (malic enzyme 1)
- IER3 (immediate early response 3)
- ADORA2B (adenosine A2b receptor)
- EGR2 (early growth response 2)
- DDIT4 (DNA damage inducible transcript 4)

Down-regulated or lower (32):
VAV3 IGHD RGS4 LGR5 MYB TNFSF10 IGHM NR2F1 POU2AF1 CCNF RAPGEF2 ALDH2 SLC2A10 CD163 KAT6B IFI44L ARID5B TMEM176B CEACAM6 NR2F6 C1QB LYN CRISP3 IGF1R ATP9A
CD200 SNAP25 RRM2 SPP1 C1QA IFI27 CCN2
